Organism: Homo sapiens
Source: Enrichr library LINCS L1000 Chem Pert
Set type: genes differentially expressed after treatment with a drug or compound
Resource: https://clue.io/

Up-regulated or higher (104):
- ATP6V1E1 (ATPase H+ transporting V1 subunit E1)
- AASS (aminoadipate-semialdehyde synthase)
- RETSAT (retinol saturase)
- GMFB (glia maturation factor beta)
- CAP2 (cyclase associated actin cytoskeleton regulatory protein 2)
- MLEC (malectin)
- DTNB (dystrobrevin beta)
- MVB12B (multivesicular body subunit 12B)
- USP15 (ubiquitin specific peptidase 15)
- OLFML2B (olfactomedin like 2B)
- CFH (complement factor H)
- CORO1A (coronin 1A)
- CEP104 (centrosomal protein 104)
- SMC1A (structural maintenance of chromosomes 1A)
- UBQLN2 (ubiquilin 2)
- LSM14A (LSM14A mRNA processing body assembly factor)
- TJAP1 (tight junction associated protein 1)
- ERLIN1 (ER lipid raft associated 1)
- CDH3 (cadherin 3)
- SOS2 (SOS Ras/Rho guanine nucleotide exchange factor 2)
- MARS1 (methionyl-tRNA synthetase 1)
- DNMT1 (DNA methyltransferase 1)
- AICDA (activation induced cytidine deaminase)
- IFT122 (intraflagellar transport 122)
- IMPG1 (interphotoreceptor matrix proteoglycan 1)
- CEP72 (centrosomal protein 72)
- CALHM2 (calcium homeostasis modulator family member 2)
- PLCE1 (phospholipase C epsilon 1)
- CEP76 (centrosomal protein 76)
- HSP90B1 (heat shock protein 90 beta family member 1)
- HOMER2 (homer scaffold protein 2)
- ACLY (ATP citrate lyase)
- POU3F2 (POU class 3 homeobox 2)
- MAP3K7 (mitogen-activated protein kinase kinase kinase 7)
- MAP3K3 (mitogen-activated protein kinase kinase kinase 3)
- PPAN (peter pan homolog)
- CLEC16A (C-type lectin domain containing 16A)
- UBE2C (ubiquitin conjugating enzyme E2 C)
- ALDOB (aldolase, fructose-bisphosphate B)
- TRIM13 (tripartite motif containing 13)
- PTK2B (protein tyrosine kinase 2 beta)
- ITPR1 (inositol 1,4,5-trisphosphate receptor type 1)
- RITA1 (RBPJ interacting and tubulin associated 1)
- FPGS (folylpolyglutamate synthase)
- ACAA2 (acetyl-CoA acyltransferase 2)
- MIS18A (MIS18 kinetochore protein A)
- PTPRJ (protein tyrosine phosphatase receptor type J)
- TOMM70 (translocase of outer mitochondrial membrane 70)
- CAND2 (cullin associated and neddylation dissociated 2 (putative))
- SULT1E1 (sulfotransferase family 1E member 1)
- GRK6 (G protein-coupled receptor kinase 6)
- ANXA9 (annexin A9)
- INVS (inversin)
- ULK2 (unc-51 like autophagy activating kinase 2)
- MPZL1 (myelin protein zero like 1)
- PHGDH (phosphoglycerate dehydrogenase)
- ZWINT (ZW10 interacting kinetochore protein)
- CPD (carboxypeptidase D)
- BATF (basic leucine zipper ATF-like transcription factor)
- STIMATE (STIM activating enhancer)
- BRD3OS (BRD3 opposite strand)
- LOX (lysyl oxidase)
- GPC5 (glypican 5)
- ADH5 (alcohol dehydrogenase 5 (class III), chi polypeptide)
- DICER1 (dicer 1, ribonuclease III)
- HSPH1 (heat shock protein family H (Hsp110) member 1)
- RNF34 (ring finger protein 34)
- ABCF2 (ATP binding cassette subfamily F member 2)
- AURKA (aurora kinase A)
- AKAP13 (A-kinase anchoring protein 13)
- IDUA (alpha-L-iduronidase)
- NR0B1 (nuclear receptor subfamily 0 group B member 1)
- GPATCH1 (G-patch domain containing 1)
- CAND1 (cullin associated and neddylation dissociated 1)
- ZFAND5 (zinc finger AN1-type containing 5)
- CBLL1 (Cbl proto-oncogene like 1)
- CPA2 (carboxypeptidase A2)
- NR0B2 (nuclear receptor subfamily 0 group B member 2)
- PLXDC1 (plexin domain containing 1)
- CLIP1 (CAP-Gly domain containing linker protein 1)
- IFRD1 (interferon related developmental regulator 1)
- ALG8 (ALG8 alpha-1,3-glucosyltransferase)
- IGSF9B (immunoglobulin superfamily member 9B)
- PRNP (prion protein (Kanno blood group))
- CDHR1 (cadherin related family member 1)
- KCNK5 (potassium two pore domain channel subfamily K member 5)
- CDC14A (cell division cycle 14A)
- HBB (hemoglobin subunit beta)
- COPZ2 (coat protein complex I subunit zeta 2)
- MPC2 (mitochondrial pyruvate carrier 2)
- DTL (denticleless E3 ubiquitin protein ligase adapter)
- CRB1 (crumbs cell polarity complex component 1)
- NOX4 (NADPH oxidase 4)
- IL13RA1 (interleukin 13 receptor subunit alpha 1)
- PKP3 (plakophilin 3)
- AP2S1 (adaptor related protein complex 2 subunit sigma 1)
- PATJ (PATJ crumbs cell polarity complex component)
- NPAS1 (neuronal PAS domain protein 1)
- OGT (O-linked N-acetylglucosamine (GlcNAc) transferase)
- ADCYAP1 (adenylate cyclase activating polypeptide 1)
- IL17RC (interleukin 17 receptor C)
- COX7C (cytochrome c oxidase subunit 7C)
- NEMP1 (nuclear envelope integral membrane protein 1)
- AMZ2 (archaelysin family metallopeptidase 2)

Down-regulated or lower (90):
ABLIM1, ADGRB3, ADSS2, AFM, AGL, AHCYL2, ALDH9A1, ALDOA, ALOX5, ASMT, ATP2B2, ATP9A, B4GALT1, BBS4, BCAT1, BHMT2, BTC, BTF3, CACNB1, CAPN1, CAPZA1, CASP2, CCHCR1, CD6, CD7,
CDC34, CDC42, CDH2, CDK10, CIB2, CLEC1B, CMPK1, CPNE3, CREB3L1, CSTF1, CYP2A7, CYP3A43, DAXX, DENND3, DHRS12, DLGAP1, DOC2B, DPYD, ECEL1, ELAVL1, EN2, EPHA3, ERG28, ESRRA, EYA2,
FAM120A, FGF18, FOXG1, GALR3, GAR1, GARS1, GATA3, GH1, HAND2, HESX1, HFE, HMGCR, HNRNPH2, INPP1, INPP4B, INSIG1, IVNS1ABP, KDSR, LAMA3, LHX1, LPGAT1, NPEPL1, NR5A2, NUP153, OPLAH,
PAIP1, PAK6, PGRMC1, PRKACA, RAI14, RALB, RUVBL1, SEC61A2, SMARCA4, SNTB2, ST6GAL1, TICAM1, TOR1A, TSPAN6, ZNF451

Gene set: CPC006 SKM1 6H-b675700.cdx-0.04
